Gene set: CPC005 MCF7 24H-quinacrine dihydrochloride dihydrate-10.0
Species: Homo sapiens
Database: Enrichr library LINCS L1000 Chem Pert
Set type: genes differentially expressed after treatment with a drug or compound
Resource: https://clue.io/

Up-regulated or higher (62):
IFNW1, BCKDHB, NPAS1, COPZ1, RIPOR1, DICER1, IER3, IL16, NOX1, DTX2, WFDC8, NOS2, HUS1, RGS9, CLOCK, MTCL1, IGFALS, NR3C1, KRT4, PMEPA1, ITIH3, AHCYL2, PPID, LDB3, MPP3,
CYP51A1, KLRK1, DPYSL4, KRT5, ZKSCAN4, CDK10, ID4, MICOS10P1, APOA1, BDH2, PRPF18, ARIH1, FKBP1A, P2RY2, ITPKA, CAPN10, ID3, PRAMEF11, ADAM17, PTMA, NR4A2, EPS8L2, CAST, DMWD, ACAA2,
BCL6, PPP2R5D, NPAS2, KCNA3, PRAMEF12, ZMYM6, RPP38, TAF4, OGT, IGF2R, MAPRE3, IVD

Down-regulated or lower (89):
- ABCD2 (ATP binding cassette subfamily D member 2)
- ABLIM1 (actin binding LIM protein 1)
- ADAM23 (ADAM metallopeptidase domain 23)
- ADGRB1 (adhesion G protein-coupled receptor B1)
- AGK (acylglycerol kinase)
- AICDA (activation induced cytidine deaminase)
- AMACR (alpha-methylacyl-CoA racemase)
- AMDHD2 (amidohydrolase domain containing 2)
- ANKRD36BP2 (ankyrin repeat domain 36B pseudogene 2)
- ARHGAP35 (Rho GTPase activating protein 35)
- ARID3B (AT-rich interaction domain 3B)
- ARID5B (AT-rich interaction domain 5B)
- ATP2C1 (ATPase secretory pathway Ca2+ transporting 1)
- ATXN7L1 (ataxin 7 like 1)
- BAHD1 (bromo adjacent homology domain containing 1)
- BASP1 (brain abundant membrane attached signal protein 1)
- BHLHE40 (basic helix-loop-helix family member e40)
- BMAL2 (basic helix-loop-helix ARNT like 2)
- BNIP3L (BCL2 interacting protein 3 like)
- BTG3 (BTG anti-proliferation factor 3)
- CALCA (calcitonin related polypeptide alpha)
- CARMIL1 (capping protein regulator and myosin 1 linker 1)
- CASP3 (caspase 3)
- CAT (catalase)
- CCDC33 (coiled-coil domain containing 33)
- CCHCR1 (coiled-coil alpha-helical rod protein 1)
- CCN2 (cellular communication network factor 2)
- CCND3 (cyclin D3)
- CCNT2 (cyclin T2)
- CCR9 (C-C motif chemokine receptor 9)
- CD180 (CD180 molecule)
- CD6 (CD6 molecule)
- CDK9 (cyclin dependent kinase 9)
- CENPC (centromere protein C)
- CLDN11 (claudin 11)
- CLEC16A (C-type lectin domain containing 16A)
- CLINT1 (clathrin interactor 1)
- CNOT4 (CCR4-NOT transcription complex subunit 4)
- CNTN2 (contactin 2)
- COL6A1 (collagen type VI alpha 1 chain)
- CTSD (cathepsin D)
- CYP20A1 (cytochrome P450 family 20 subfamily A member 1)
- CYP27B1 (cytochrome P450 family 27 subfamily B member 1)
- DHX34 (DExH-box helicase 34)
- DNAL4 (dynein axonemal light chain 4)
- EDNRB (endothelin receptor type B)
- EED (embryonic ectoderm development)
- EML3 (EMAP like 3)
- FAM13A (family with sequence similarity 13 member A)
- FBRS (fibrosin)
- FCGBP (Fc gamma binding protein)
- FOXN1 (forkhead box N1)
- GJB1 (gap junction protein beta 1)
- GNAS (GNAS complex locus)
- GNPDA1 (glucosamine-6-phosphate deaminase 1)
- HAND2 (heart and neural crest derivatives expressed 2)
- HARS1 (histidyl-tRNA synthetase 1)
- HEG1 (heart development protein with EGF like domains 1)
- HFE (homeostatic iron regulator)
- HIKESHI (heat shock protein nuclear import factor hikeshi)
- HLA-DPA1 (major histocompatibility complex, class II, DP alpha 1)
- HOXD10 (homeobox D10)
- HSPH1 (heat shock protein family H (Hsp110) member 1)
- IGHM (immunoglobulin heavy constant mu)
- IPO13 (importin 13)
- JADE2 (jade family PHD finger 2)
- KAT6A (lysine acetyltransferase 6A)
- KIF14 (kinesin family member 14)
- KXD1 (KxDL motif containing 1)
- LSR (lipolysis stimulated lipoprotein receptor)
- MELK (maternal embryonic leucine zipper kinase)
- MNAT1 (MNAT1 component of CDK activating kinase)
- MYDGF (myeloid derived growth factor)
- NNT (nicotinamide nucleotide transhydrogenase)
- PHGDH (phosphoglycerate dehydrogenase)
- PSMD2 (proteasome 26S subunit ubiquitin receptor, non-ATPase 2)
- RFC2 (replication factor C subunit 2)
- RHOV (ras homolog family member V)
- SLC25A14 (solute carrier family 25 member 14)
- SMNDC1 (survival motor neuron domain containing 1)
- SPAG7 (sperm associated antigen 7)
- STAT5B (signal transducer and activator of transcription 5B)
- STUB1 (STIP1 homology and U-box containing protein 1)
- SUGCT (succinyl-CoA:glutarate-CoA transferase)
- SYP (synaptophysin)
- TMCO1 (transmembrane and coiled-coil domains 1)
- TMEM97 (transmembrane protein 97)
- USP14 (ubiquitin specific peptidase 14)
- ZNF586 (zinc finger protein 586)
